# LJP009 PC3 24H-CGP-60474-0.12

Organism: Homo sapiens
Source: Enrichr library LINCS L1000 Chem Pert
Set type: genes differentially expressed after treatment with a drug or compound
Resource: https://clue.io/

Up-regulated or higher (176):
ABHD2, ACP5, ADCY1, ADD3, ADH1B, AGA, AKAP12, ALCAM, ALDH5A1, AMFR, ANXA1, AOX1, AP2S1, APOC2, APOLD1, AQP1, ARL3, ATF3, ATP6V0E2, AXL, BAG1, BBLN, BHLHE40, BHLHE41, BTG2,
CCN1, CCN2, CDH6, CDKN1B, CETN2, CFD, COL11A1, COLEC12, CTSB, CTSC, CTSD, CTSS, CTSZ, CXCL10, CXCL8, CYBRD1, CYP4B1, DCTD, DDOST, DDX3Y, DNPH1, DST, DUSP1, EGR1, EGR3,
EIF5A, EMP3, ENPEP, ESR1, FBLN1, FIS1, FLNA, FLRT2, FMO2, FOLR1, FOSB, GADD45B, GATM, GCLC, GDE1, GFUS, GLIPR1, GLUD1, GPNMB, GPX1, GRIA2, H1-2, HBE1, HBEGF, HLA-DPB1,
HMGN4, HSDL2, IFI44L, IFI6, IFIT1, IFITM1, IFITM3, IFRD2, IGFBP3, ITGB5, JUND, KDELR1, LAMP2, LAMP3, LAPTM4B, LBH, LGMN, LOX, LSM5, MAGEA3, MAGEA6, MAN2B1, MAOA, MDFIC, METRN,
MXI1, MYC, MYLK, NAP1L1, NDFIP1, NDUFA1, NME4, NPC2, NR2F1, NR4A1, NR4A2, NR4A3, NTS, NUCB1, OAT, PBX3, PDK4, PERP, POLR2E, PPIB, PPT1, PRAME, PRKAR2B, PROS1, PSENEN,
PTGS1, PTPRC, R3HDM4, RBP1, RELN, RETREG1, RGS1, RGS5, RHOB, RPL31, RPS4Y1, RSAD2, RTN1, RTN3, SCARB2, SCD5, SEL1L3, SEMA3C, SERPINA3, SERPINE1, SFRP4, SHOX2, SHTN1, SLC39A6, SLC39A8,
SLIT2, SNX10, SORD, STC1, TBC1D9B, TGFB1, TIMP3, TIPARP, TM7SF2, TMEM14B, TMEM255A, TMEM38B, TMEM47, TMT1A, TPP1, TRBC1, TTC3, TUSC3, TWIST1, UBE2M, UCHL1, UQCRQ, VAMP7, XAF1, ZDHHC4,
ZNF331

Down-regulated or lower (127):
ABCF3 ACBD3 APOBEC3B ATP1B1 AUTS2 CALML5 CANT1 CASP7 CCNA2 CCNB2 CD24 CDC20 CDC25B CDC50B CDK1 CEACAM1 CEACAM5 CEACAM6 CENPU CHORDC1 COMP CRK CTBP2 DENND3 DNAJB1
DUSP7 ENC1 ETS2 FERMT1 FGFR2 GABRP GCH1 GINS1 GOSR1 H2AX HNRNPL HSD17B2 HSPA6 HSPA8 HSPH1 IDH3B IDI1 IL1R2 ISG20L2 IST1 IVNS1ABP JMJD6 KLK11 KPNA2 KRT23
KRT6B LPIN1 LTF MALL MAP4K4 MELK MKNK2 MPRIP MRPL57 MUC5B NGDN NOL11 NOP56 NSFL1C NUDT9 NUP62 NUSAP1 PCLAF PCNA PKP1 PLIN2 PLK1 PLPP3 PNN PNP
POLE2 POU2AF1 PSMD11 PSMG1 PTK2 PTPRE PUF60 RAE1 RFTN1 RGS2 RIN2 RNPS1 RREB1 RRM2 S100A12 S100A7 S100A8 S100A9 S100P SAP18 SCEL SERPINB5 SFN SLC1A1 SLC24A3
SLC5A3 SLC5A6 SNRPB SNRPB2 SORL1 SOX9 SPINK1 SPRR1A SPRR1B STIP1 SUV39H1 TENT4A TIMM9 TMEM70 TMEM97 TUBB4B TYMS U2AF1 UBE2C USP1 USP22 USP7 VPREB1 XIST XPO7
ZMIZ1 ZMYM2
